# ERF (DataSet_03_067)

Organism: Homo sapiens
Source: KnockTF
Method: differential expression after knockdown or knockout of a transcription factor or cofactor; direction is not given

Most changed genes, in the source's order (500):
FGF13 RAI14 CMPK2 NELL2 ADAM2 PSAT1 BAX ASCL1 TAF1D FZD7 PSENEN POLR1G CLIC3 AGR3 H2BC4 FOXI1 APOD KLK6 H3C2 HPDL SHISA2 KCNE4 COXFA4L3 TFF3 DDX60
P2RX5 NCKAP5 MAP4K3 SACS BST2 CHAC1 FREM2 BSG MALAT1 RAD51AP1 H2AC17 SLC7A11 UBE2S HES4 BLNK IFI6 PCP4 TMEM160 DDX60L PRKAR2B ZNF738 H1-2 PM20D2 PUS7 ENC1
H3-3A EGR3 DNMT3B CENPK FAR1 NFKBIZ PIN1 EGR2 LOC646903 NPY1R H3C6 SETBP1 C12orf75 FAIM PPP4C H4C8 SLK RCN1 STRADB CRIP2 KDM1B CRISPLD1 SERTAD3 HERC5 CAB39L
FABP5 ARPC4 SPAG1 CHUK DUSP5 PARP9 PIGW BANF1 NALF2 GABBR2 ANKRD36B RFXANK LOC100190986 CMTM8 FLRT3 B3GALNT1 SELENBP1 CPOX UBXN8 BRD2 NDP KBTBD7 UBN1 RRP15 SLC39A7
FRK PRMT3 IFI44L SCUBE2 MAL2 ANP32E MID1IP1 SHCBP1 FSIP1 GEMIN5 POLQ H2AC8 TRIM59 TAF1A SKA1 LOC728819 NPY5R MTHFD2 MAK16 GMCL1 RBM3 PLLP CIRSR SCIN DPM2
RPS6KC1 KCTD9 IFIT1 AGL DDX55 CLDN23 ZCCHC9 EIF5A GCM1 ATP6V0D1 SIL1 SMAD7 PRDX5 IPO7 TNFRSF21 TRAPPC6A LRP8 HAPLN1 BCAS1 CS ATAD1 WASHC4 TNFRSF12A BIK MASTL
RLN2 XPOT SPDYE2 H4C5 SGSM2 EEF1A2 PLEKHG1 PTGR2 RRS1 TGIF2 KBTBD6 SCG2 ALKBH6 SLC25A43 LSM5 ELOVL2 AKR1C3 RBMXL1 OSR2 PLCXD3 TMEM68 VPS13B RNF149 OTUD3 CLPTM1
KLF4 TMEM64 NUP160 TMEM123 SNAI2 CLDN3 RAMP3 GKN2 AP1S1 ERF PCDHB14 YEATS4 BACE2 NAF1 ITM2A KDM2B ISOC2 IFIT5 ACSL1 GRB7 GPR137C C4orf46 AP3D1 OTUD6B FKBP2
SLC25A32 PLEC SERP1 SERHL2 GDAP1 PRPS2 MAD2L2 PFKL FICD SCAND1 PBX3 DHRS2 CAV1 DNAJC17 STK39 ZNF805 CDK5 YPEL3 VAMP5 ZNF260 KLHDC3 CTSD LCLAT1 ADORA2B PRMT6
RABAC1 MCM10 AIP AP4M1 KLF10 SPIN4 SEMA5A MGMT CRELD1 ATP6V1A TM7SF2 CDKN2AIP KIF11 PLEKHH1 TRIM23 FOLR1 NME3 PPP1R15B EFR3A USP18 FLVCR1 GNB2 ASPSCR1 MGP HTRA1
BEND3 MIRLET7D TIGD1 MRPL28 STT3A FBXL19 B4GALT5 UBE2Q2 PSMC3 ZACN HPS3 NFE2L3 GRAMD1C FHL1 TM4SF1 POLD4 MYEOV LRP2 MATN3 IFIT3 APPL2 TNFAIP8 SIRT1 ACTL6A GUF1
PCK2 ANXA3 RRAGB NAGK ZNF35 ZNF750 GFPT2 TPRA1 SGO2 RPS24 ENOX1 LNPK ABCE1 POLR3F NIPSNAP3A TTYH1 RHOBTB1 CRY1 ID1 BTBD3 CYB561 ABCB10 TMEM191A ATXN7L3B HINT3
CDK8 CFAP57 CNOT12 USP11 FKTN CDK5RAP3 TMEM154 SLC35F2 RERG TMEM69 NFXL1 ATL2 NKAP PLSCR1 TXNIP CORO7 CALCR H2AC14 BARD1 KLHL13 ARL13B MAP3K21 MRPL19 H2BC6 KLHL5
AMD1 SHISA9 DHX33 MATCAP1 AIMP1 COPE UHRF1 DONSON NAA50 TSG101 LCOR CENPV TSLIG3C ARL5B E2F8 DCAF11 SAC3D1 DNAJB6 AP2S1 CHAC2 RLF NR1H3 PGRMC2 IL17D ZNRF3
PPP2R1A QTRT1 GPS1 ZNF468 EIF3G UBA2 RRAS2 ZNHIT1 ATP2A3 SEPTIN10 NPNT MAP1S MARK2 TTI1 MOCS2 ZIC2 GFPT1 RPL27A HOMER1 STARD4 LRSAM1 CDC37 MYO1E RBM28 GTF2IRD2B
HAGH ELAPOR1 GNL3L FHL2 WDR25 PDS5A IFRD1 LAMC1 BRI3BP ANKRD36 TTF2 PCDHB16 CCPG1 SLC6A14 WASL IMPACT RLIM PPIB SOCS6 TUBB2A UMODL1-AS1 GSTZ1 CCR1 BAD RRAGD
KLHL7 TTC7B AADAT ALDH16A1 MBIP RBM12 RFWD3 SHPRH PPM1B NT5C KBTBD4 MVD PTDSS1 NUCB1 AGR2 FUT1 PRNT GOLGA2 FDXR WDR36 ERAL1 AGPAT2 CRLF3 STIP1 EXOSC4
GPAA1 LDAF1 ABCC5 SASH1 RANBP2 KIF14 SSR4 SRRM2 MMEL1 MND1 DCXR CYP4F22 GSTK1 DDX21 MYC DHPS MTR PGCKA1 XAB2 PAK6 SEC23A H2BC15 DCK ZNF669 SFT2D2
GET3 SCARNA15 KRT13 KHDC1L PARP12 DCLRE1A FRMD6 PRMT7 FUT9 UGT2B15 RAB26 SULF1 EMD ZNF280C NEURL2 PNO1 CYBA HMGCL FAM120A RNF138 NR4A2 TAF5L ZFPL1 TMEM9 ELOVL6
WIPI1 JDP2 TRUB2 FHOD1 FMR1 MCM6 LPCAT3 KIF22 CBLL1 JMY GCHFR ZNF182 ADAMTS14 KPNA4 TLR5 REEP3 ERI3 FBXL9P TTC19 GOLPH3 LMNB1 CEP72 PANK3 DUSP7 ZNF329
